Organism: Homo sapiens
Source: Harmonizome dataset LINCS L1000 CMAP Chemical Perturbation Consensus Signatures
Set type: small molecule perturbation
Association: gene-small molecule associations by differential expression of gene following small molecule perturbation
Measurement: gene expression by L1000 assay

Increased expression (218):
NUP133, API5, PMAIP1, LIMK2, KLK8, GNB5, LOXL1, ZNF337, SPON1, WASHC5, CALB1, RPP38, SQOR, BRD7, WT1, CEACAM1, SAMD9, MTDH, HSD17B1, WIPF2, TRANK1, MYB, SMC4, PCMT1, BECN1,
ASRGL1, PRND, ZDHHC13, ARFGEF1, VAV3, BLMH, SEC62, MXD1, ASF1B, VTCN1, CYP4F3, CSNK2A2, MTFR1, BAHD1, SLC35E2B, ADNP, BCL11A, PHKB, COL10A1, DEPTOR, BSPRY, PLSCR1, TUT1, CHRNA2, GAS1,
FRY, PDYN, ZNF629, NXF3, SERINC5, CCS, NOTCH4, GPSM2, DCUN1D2, NPTN, NTSR2, DAPP1, PTGIS, HS2ST1, SLC38A2, KCTD17, GPR161, GJB1, RASSF7, FHOD3, DNAAF11, RAPGEF3, RBM5, NOTCH1, ERBB4,
FRMD4B, LTBP1, LRRC42, SOX4, TMEM40, WT1-AS, PPP1R1A, MUC16, NRDC, HOOK1, FCHO1, CORT, EHF, TRIM5, SYPL1, TULP4, LRRC8D, CNOT6, DHRS9, RRM1, DPP6, ENTPD3, MYRF, COL11A1, UBE4A,
MME, PNOC, IL10RB, MIA3, IFI16, RGS14, RUNDC3A, RAB3A, AHCY, AMPD2, CAND1, DRD5, PPP1R10, ZNF451, SYT13, AK4, LRPAP1, GTF3C5, NCOA6, STIMATE, NOP56, NDUFV2, KLK10, ARL4D, SETDB1,
ZIM2, RPL27, PLXNB1, JUN, HOXD11, STX7, GLS2, EGFL6, NT5E, OSBPL11, INHBA, TNK2, NDP, TMPRSS4, VSNL1, F11, GAD2, CYP2E1, TYW2, HGD, CUL4B, COPS8, TCL6, INPP5D, FGF7,
GPR107, LILRB2, FPR2, SPP1, ZKSCAN1, ERMP1, C2CD2L, ESRP1, THBS2, LPGAT1, AP3B2, GRHL2, AFG3L2, MYD88, ATXN1, DKKL1, SUGP2, GIT1, HSD17B12, CHIT1, RPAP1, ARID3B, KCNAB2, EPHB6, PIK3R5,
EREG, PTAFR, RYR2, BTG3, KCND3, STX11, ZNF185, GPR6, RPL21, SLC13A4, DENND4C, RFX3, MAB21L4, GCLC, RASAL1, TRIM22, PNN, SLC35D1, UPK1B, NCAN, KRCC1, NUDT2, UTY, FBXL5, CPT1A,
GNAZ, RNF31, CES1, MUC13, PTPN1, SIL1, RABGGTA, GDF15, MAMLD1, RPS3A, LPIN2, IRF4, ACTL6B, PGM1, TJP3, TAOK3, FNBP4, ZC2HC1A

Decreased expression (211):
ICAM1 MTMR12 HOXA7 SCARB2 CLEC3B ENSA EMP2 HIF1A CRY1 GLP2R TNIP2 RENBP KRT38 LCK NME3 CXCL14 ARF3 ASB9 HMGN5 GALR1 CD3D HCRT UTP20 SLCO1C1 DNAJC28
BRIX1 GNG11 NOC3L IL6ST GDNF CHFR ZKSCAN8 CXCR4 MYRIP TIMP4 STAB1 FSTL1 SAMD4A TRADD TXLNG ACSS3 KLRB1 EIF2B1 BMP2 COX6A1 CHI3L2 PRPS1 C1orf54 RPL23AP7 PIH1D1
CLEC1A ECI1 SLC39A1 RFTN1 SPX ISCU CTSC C1orf21 SMUG1 DRC8 ANKRD28 ABHD17A SPRYD7 NPTX1 PAGE1 RET MYEF2 POP5 AZGP1P1 CRTAP FBLN5 PECR ITM2B C1QA GOSR2
EMP3 RPP30 WRN CHML OLFML2A CSTF2 KRT33B MARCKSL1 SUSD5 PRKCA AHCYL2 SYNCRIP GPN3 METTL16 RAB1B NLGN1 DYNLT3 ARL2 ARHGEF40 DCAF17 CD247 KARS1 PDE12 EDNRB DPM2
EMC1 MCUR1 EIF4A1 CEP112 EMC6 CACNA2D1 GDAP1 GLRA1 BACE2 FSTL4 DNAJC9 STX2 ZNF197 CHST7 KSR1 TRPC5 DTNA LITAF NRAP DDX19A CRIP1 ASB13 ARMCX6 STAB2 DCAF16
RIN2 FLVCR2 HCRTR1 SLC30A10 ATP5MC2 CSRP2 MAB21L1 CCDC82 ZNF484 MTRF1L RNF5 TRIM3 TIMM8A SMIM2 BPY2 NPVF C1QB APOE TNMD APOBEC3B MPG RRP15 ARHGAP12 ATRAID SLITRK5
SCNN1G RUNX2 ARL5A CDKN2C SLC13A2 AGRP ASPSCR1 ITGA1 QTMAN HMGA2 PPM1E LAGE3 THSD7A TAS2R10 PTP4A2 CNGA3 PPARGC1A EFHD2 MYCT1 DCC ASTN1 DZIP3 CNN3 ZNF639 NES
NME4 ADORA3 ODAM GIMAP6 IL17RC SIX3 PMF1 MTMR2 TAS2R9 RPL23AP32 SPATA6 TPK1 GNA14 SULT1E1 CD83 RCBTB2 C1S LIMCH1 TMEM209 STK39 NUDT7 TLL1 ANAPC13 ATP6V0A4 TGFB2
VIM TXN2 U2AF2 CBLL1 IRX5 ADSL GUF1 GTF3C2 FYB1 PIK3IP1 STEAP4

Gene set: BRD-K15708264
